# CPC014 VCAP 24H-mls-0435541.0001-10.0

Organism: Homo sapiens
Source: Enrichr library LINCS L1000 Chem Pert
Set type: genes differentially expressed after treatment with a drug or compound
Resource: https://clue.io/

Up-regulated or higher (11):
ABCA5 ALDH6A1 BABAM2 DPYSL4 GCAT IDH1 IL17RC NOX4 PMPCA PRKCI RAD50

Down-regulated or lower (63):
- ADAM5 (ADAM metallopeptidase domain 5 (pseudogene))
- ADGRE3 (adhesion G protein-coupled receptor E3)
- ADRB2 (adrenoceptor beta 2)
- AK2 (adenylate kinase 2)
- AMD1 (adenosylmethionine decarboxylase 1)
- ANKRD36BP2 (ankyrin repeat domain 36B pseudogene 2)
- APAF1 (apoptotic peptidase activating factor 1)
- ARHGAP26 (Rho GTPase activating protein 26)
- ARHGEF40 (Rho guanine nucleotide exchange factor 40)
- ARL1 (ARF like GTPase 1)
- ARMC8 (armadillo repeat containing 8)
- ASTN1 (astrotactin 1)
- ATP6V1D (ATPase H+ transporting V1 subunit D)
- BCAR3 (BCAR3 adaptor protein, NSP family member)
- BCL6 (BCL6 transcription repressor)
- BTN3A1 (butyrophilin subfamily 3 member A1)
- CCNC (cyclin C)
- CD47 (CD47 molecule)
- CD84 (CD84 molecule)
- CD86 (CD86 molecule)
- CDKL5 (cyclin dependent kinase like 5)
- CES3 (carboxylesterase 3)
- CHML (CHM like Rab escort protein)
- CIAO3 (cytosolic iron-sulfur assembly component 3)
- CLN5 (CLN5 lysosomal BMP synthase)
- CNOT4 (CCR4-NOT transcription complex subunit 4)
- COL5A1 (collagen type V alpha 1 chain)
- DCAKD (dephospho-CoA kinase domain containing)
- DDX28 (DEAD-box helicase 28)
- DEGS1 (delta 4-desaturase, sphingolipid 1)
- DLGAP1 (DLG associated protein 1)
- DUSP3 (dual specificity phosphatase 3)
- EED (embryonic ectoderm development)
- FOLH1 (folate hydrolase 1)
- GABRG2 (gamma-aminobutyric acid type A receptor subunit gamma2)
- GK (glycerol kinase)
- GPX7 (glutathione peroxidase 7)
- GRK3 (G protein-coupled receptor kinase 3)
- GUCY1A2 (guanylate cyclase 1 soluble subunit alpha 2)
- IL1B (interleukin 1 beta)
- IL22RA1 (interleukin 22 receptor subunit alpha 1)
- KIFBP (kinesin family binding protein)
- KRIT1 (KRIT1 ankyrin repeat containing)
- LAGE3 (L antigen family member 3)
- LYRM1 (LYR motif containing 1)
- MYL9 (myosin light chain 9)
- NPEPL1 (aminopeptidase like 1)
- OXCT1 (3-oxoacid CoA-transferase 1)
- PAFAH1B3 (platelet activating factor acetylhydrolase 1b catalytic subunit 3)
- PLEKHH3 (pleckstrin homology, MyTH4 and FERM domain containing H3)
- PPID (peptidylprolyl isomerase D)
- PRAMEF11 (PRAME family member 11)
- PRAMEF12 (PRAME family member 12)
- PSME2 (proteasome activator subunit 2)
- PTPN13 (protein tyrosine phosphatase non-receptor type 13)
- REEP4 (receptor accessory protein 4)
- RPA1 (replication protein A1)
- RREB1 (ras responsive element binding protein 1)
- SATB1 (SATB homeobox 1)
- STAT5B (signal transducer and activator of transcription 5B)
- TGFBR2 (transforming growth factor beta receptor 2)
- TIMM17B (translocase of inner mitochondrial membrane 17B)
- ZC2HC1C (zinc finger C2HC-type containing 1C)
